Gene set: Comparing Apc-Defective Apc-Restored Sw480 GSE76307 1
Species: Homo sapiens
Database: Enrichr library RNAseq Automatic GEO Signatures Human
Study: GSE76307
Set type: genes differentially expressed between conditions of a GEO RNA-seq study

Up-regulated or higher (250):
ABCB1, ADCY6, ADGRF1, AGRN, AHRR, ANKRD28, ANO1, ANO4, ANXA1, AOPEP, APCDD1, ARL4C, ARL8B, ARPC4, ASXL1, AUTS2, AXIN2, BACC1, BAMBI, BAP1, BHLHE40, BMP7, BRK1, BRPF1, BRSK2,
CADM1, CAPN7, CCNL2, CD47, CDH11, CELSR3, CENPB, CHD3, CHGA, CHRNB1, CIP2A, CLDND1, CMTM6, COL9A3, CPNE1, CPOX, CRBN, CRIP1, CRMP1, CST1, CTDSPL, CTNNB1, CTSZ, DAG1, DCBLD2,
DHX30, DKK1, DLGAP4, DNAJC5, DPYSL3, DPYSL5, DTD1, DUSP4, DUSP6, DYNC2H1, DYNC2I2, E2F1, EAF1, EDEM1, EDN3, EFEMP2, EFR3B, EHF, ELAVL2, EMC3, EPHB6, F13A1, FGD5, FGF19, FGF3,
FKBP1A, GABRA3, GABRQ, GJB1, GNAI1, GNAI2, GNAS, GNG4, GPC4, HACL1, HEMK1, HOXB3, HOXB8, HR, HSPA1A, HYAL2, IL17RC, IL17RD, IP6K2, ISL1, ITM2B, KIFC2, KRT19, KRT5, KRT81,
L1CAM, LAMA5, LAMB2, LAMC2, LAPTM5, LIME1, LSM3, LYPD1, MAGED2, MAGI1, MANEAL, MCAM, MEIS3, MFAP2, MGAT5B, MGME1, MICAL1, MIMS2, MINK1, MISP, MKRN2, MPZL2, MRPS25, MRPS26, MST1R,
MTCL2, MYBL2, MYL9, NEBL, NECTIN3, NES, NET1, NFATC2, NGFR, NIT2, NKTR, NOTUM, NR2C2, NT5DC2, NTSR1, NUP210, OBSL1, OLFM1, OXSR1, PANK2, PARP3, PBRM1, PCBP4, PCNA, PCNP,
PDE10A, PDE4B, PDGFB, PDP1, PDZRN3, PLAT, PLXNB3, PRAG1, PROX1, PTPRA, PTPRZ1, QARS, QRICH1, RAB5A, RAD18, RAF1, RAPGEF3, RASGRF1, RASGRP3, RBBP9, ROBO1, RPL15, RPL24, RRBP1, RSU1,
RTEL1, S100A2, SCAP, SDC3, SDK1, SEC13, SEC23B, SEMA3B, SEMA6B, SERINC3, SERPINF1, SETD5, SH3BP5, SHH, SHISA5, SLC2A1, SLC2A3, SLC44A1, SLC75A1, SMARCC1, SMCO2, SNX5, SOX9, SPARC, SPATA13,
SPRY4, STT3B, SYT1, TADA3, TATDN2, TBC1D23, TBC1D5, TFG, TGM2, TKTL1, TLE3, TMEM256-PLSCR3, TMEM43, TMEM47, TMSB4X, TNC, TNNT1, TNS1, TOP2B, TRAK1, TRIB1, TRIM2, TRPC4AP, TSHZ3, TSPAN5,
TTLL7, TUBB2B, TUBB3, TUFMP1, TWF2, UBE2E1, UCKL1, UGCG, UNC13A, UNC13D, UQCRC1, USP19, VAT1L, VGLL4, VHL, WDR6, WDR82, WNT5A, XKR7, ZAP70, ZBTB4, ZBTB46, ZMYND8, ZNF217, ZWINT

Down-regulated or lower (250):
AARS1, AATF, ABCF2, ABL2, ABTB3, ACACA, ACSL5, ADCY7, AMOT, ANO2, ANO6, ANXA3, AP2B1, APBB2, APEX2, ARHGAP26, ASB4, ASNS, ASPH, ASS1, ATP5F1B, BLVRA, BLVRB, BRI3, BST2,
BZW2, CABYR, CADPS, CALU, CAMK2D, CASS4, CBX5, CCDC3, CCND3, CD8B, CD8B2, CDC6, CDK15, CDK4, CEBPG, CEMIP, CFAP97, CHCHD3, CISD3, CKAP4, COA1, COL4A2, CPXM1, CS, CTHRC1,
CTNNAL1, CTSB, CTSC, CUL1, CYB5R2, CYCS, DDIT3, DEPDC7, DHRS11, DNAJC3, DUSP14, EDARADD, EGFR, EIF1, EIF4B, EIF5A2, ENTREP2, ERVMER34-1, EVA1C, EXPH5, FAH, FAM133A, FHOD3, FKBP5, FTL,
G0S2, GARS1, GART, GAS6, GDF11, GFOD1, GGT5, GOT1, GRB10, GSTO1, HBE1, HK2, HMGCS2, HSD11B1, HSPA4L, HSPA9, HSPD1, HTATIP2, HUNK, HYAL1, HYCC1, IARS1, ICAM1, IDS, IFI27,
IFITM3, IFRD1, ILDR2, IPO5, IRAG1, ITGA1, KCNAB2, KCNJ5, KRT13, LAMB3, LAMP3, LGALS3, LMO7, LRPPRC, MAGEC2, MAOA, MAP1B, MAP3K14, MAPK13, MARCKS, MARS1, MBP, MCFD2, MT1A, MTHFD2,
MYH7B, MYO19, MYO5C, NABP2, NACA, NAMPT, NCS1, NEK6, NEMP1, NFIB, NIBAN1, NLRP1, NOLC1, NPM3, NQO1, NR1D1, NRP2, NSMF, NT5E, NXN, PA2G4, PAPPA, PAQR5, PAWR, PCK2,
PDE2A, PDXK, PFN2, PGM1, PHKA1, PIGW, PLS3, PPIF, PRDX6, PROCR, PRR13, PRR5L, PRSS23, PSAT1, PSMB3, PSMB8, PSMG1, PTGES3, PYCR1, PYGL, QPRT, RASL10B, RFLNB, RHOBTB3, RP11-119J18.1,
RPL19, RPL23, RRAGD, RYR2, SAA1, SAA2, SARNP, SARS1, SAT1, SCML1, SEL1L3, SELENON, SERPINE1, SETD7, SH3KBP1, SH3RF2, SHMT2, SIPA1L2, SLC12A7, SLC1A2, SLC20A1, SLC30A10, SLC38A5, SLC7A11, SLC7A2,
SLC7A8, SLFN5, SLIT1, SMARCE1, SND1, SORD, SPTB, SQSTM1, SRI, SRPX, STARD8, STAT6, STC2, STK17A, STMN1, STRADB, SWI5, SYK, SYMPK, SYTL2, TAF15, TBC1D2, TBL1X, TGFBI, TJP1,
TMEM126B, TNNC1, TNS4, TOP2A, TPP2, TRIB3, TRIM16, TRIM16L, TRPV2, TVP23C-CDRT4, TXNIP, TXNRD1, UAP1, UCP2, UGGT2, UGT1A4, URB1, USP25, UST, WARS1, WLS, XPOT, YARS1, ZC3H11B, ZP3
